Mitomycin C-0.5 mg/kg in Saline-Rat-Liver-3d
Rattus norvegicus, Enrichr library DrugMatrix

Set type: genes differentially expressed in rat or human cells and tissues after a compound
Resource: https://ntp.niehs.nih.gov/drugmatrix/

Up-regulated or higher (303):
Tnfsf12, Mrps28, Bola1, Proc, Vps29, Eif4a1, Higd2a, Atp5f1c, Zc3h15-ps3, Gsr, Serpina3n, Cyp3a23-3a1, Vwf, Itih4, Akr7a3, Ppp1r3c, Hsd3b7, Zfand6, Marchf6, Pxmp2, Nit2, Nupr1, Ctsl, Akap4, Cp,
Cr1l, LOC679725, Tmem176a, Nit1, Apoa1, Klkb1, Rpl18, Sf3b2, Gsta3, Churc1, Pxmp4, Nfe2l2, Ndufs7, Bud31, Alas1, Rps3a, Pkdcc, Sqor, Nrbp2, Tmem14c, Tmem256, Tsku, Smim14, Nob1, Ppcs,
Hspa8, Nr0b2, Puf60, Apoa5, Rnf128, Pfdn1, Rida, Nqo1, Eif3g, Rps17, Mtch2, Btf3, Tmem126a, UGT1A6, Rpl10a, Vdac3, Igfbp2, Ubl3, Npm1, Etf1, Cisd1, Luc7l2, Psmb3, Cyp3a18, As3mt,
Tceal8, Degs1, Mfsd2a, Mbl1, Adora3, Ciao2a, Rps20, Bzw1, Psmd13, Serpina7, Selenof, Asgr1, Fuca1, Mrpl41, Pacc1, Gtf2h5, Rps19, Mgat3, Stat3, Pold4, Atp5f1a, Rraga, Rps11, Snx2, Slc25a33,
Tacr1, Zfp618, Rps7-ps20, Uqcrh, Mtx2, Pop5, Sar1b, Npc2, Pabir1, Smim26, Alb, Mrpl15, Chmp5, Pdcd6, Gadd45gip1, Gspt1, Larp4b, Ephx1, Sorbs1, Rps6, Uba2, Fmo1, Cdo1, Tat, Gck,
Icam1, Cd302, Polr2i, Zfp354a, Eif2s2, Itih3, Cxcl1, Eef1b2, Son, Timm10, Rnls, Ube2g2, Glul, Cyp7a1, Atp5mf, Sephs2, Sdhd, Atp5mc3, Polg2, Adprs, Rpl10, Fmc1, Mgmt, Ccl6, Rps5,
Psmb4, Enc1, Clk4, Grpel1, Isg20l1, Mrpl43, Nptxr, Atp6v0b, Farsb, Ndufa5, Eif2s1, Rnf8, Sult1e1, Uqcrc2, Vmp1, Cox7b, Sub1, Mat1a, Tfam, Zfp638, Rps8, Cltc, Hexa, Fabp7, Prdx1,
C2, Gnmt, Cmbl, Pfdn5, Smad5, Kmo, Sec23b, Rbis, Gchfr, Cdkn1a, Mrps14, Trappc13, Psma2, Mrpl17, Ccng1, HIST1H4B, Cox14, Slc38a2, Dnaja2, Lamtor2, Rnf7, Plbd2, Ifrd1, Apoa2, Wfdc2,
Rab5if, RGD1561181, Pfkfb1, Btg2, Snw1, RGD1309362, Mdh2, Msrb1, Arg1, Tmem11, Ndufb11, Immt, Calm2, Rbp1, Babam2, Ssna1, Acsl4, Rnf139, Tars1, Dapk1, Rpl35a, Yipf1, Manf, Atp5mc1, Cib1,
Pck1, Psma5, Rpl32, Nop58, Rnase4, Psma6, Tmt1a, Capn15, Mrps35, Cpt1a, Slc22a1, Glyatl2, Ndufs6, Rps10, Hadhb, Cyp2c6, Mrpl16, Fcna, Hacl1, Tubb4b, Lyplal1, Serpina10, Ivns1abp, Snx3, Ptcd3,
Pbld1, F10, Xirp1, Plau, Tmem147, Arl8b, Clta, Ndufb8, Wbp1l, Tbca, Fmo5, Uxt, Nipsnap1, Mrps16, Pnpla2, Lipc, Txn1, Psmd3, Cstb, Rcl1, Mrps24, Hibadh, Bcap31, Ang, C18h18orf32,
Nudt4, Mrps23, Retreg1, Fam162a, Acadm, Adi1, Herpud1, Apcs, Decr1, Ttc1, Mgst1, Ran, LOC302085, Cul3, Dram2, Anapc11, Rpl6, Mrps33, Gars1, Mrps7, Nlgn2, F5, Naxd, Phb2, Hprt1,
Emc3, Gch1, Cd3d

Down-regulated or lower (297):
Abcb11, Abcc2, Abcc6, Abhd14b, Acaa1b, Acaa2, Acadl, Acads, Acly, Acox1, Acox2, Acp2, Acsl1, Acsl3, Acss2, Adh1c, Adipor2, Adtrp, Agpat2, Agt, Aif1, Ak3, Akr1a1, Akr1d1, Alas2,
Alcam, Amfr, Apoc1, Apoe, Arap1, Arf5, Asic3, Aspg, Atg12, Atp13a1, Atp5f1d, Atp5mc2, Atp6ap2, Avpr1a, Azgp1, Baat, Bckdhb, Bri3, C1qc, C3, C4bpa, C5l1, Ca3, Camk1, Canx,
Cavin3, Cd74, Cdc50a, Cdipt, Cebpa, Ces1c, Cfl1, Cisd3, Clu, Col18a1, Comt, Cope, Copz1, Cpb2, Cpn1, Cpq, Csad, Csrp1, Ctdsp1, Ctsc, Ctss, Cyb5a, Cycs, Cyp1a2, Cyp2a2,
Cyp2c11, Cyp2c22, Cyp2e1, Cyp2f4, Dab2ip, Dcxr, Ddc, Derl1, Dio1, Dmgdh, Dnajc3, Dpp4, Ebp, Echs1, Eef2, Eif5, Enpep, Ethe1, Fabp1, Fads1, Fads2, Fah, Fahd2a, Fasn, Fbp1,
Fbxw5, Fcgrt, Fetub, Fgb, Flna, Fmo3, Fth1, Furin, G0s2, G6pc1, Gabarap, Gamt, Gbe1, Gc, Gckr, Ghdc, Gjb1, Glod5, Gstm1, Gstt3, Gucy1b2, H1f0, Haao, Hacd2, Hal,
Hao2, Hhex, Hmga2, Hmgcs1, Hmgn1, Hnrnpm, Hp, Hpn, Hrg, Hsd17b2, Hsd17b6, HSD3B, Hspa5, Htra1, Il1rap, Insig2, Ip6k1, Ivd, Kank1, Katnbl1, Kdelr1, Kdelr2, Khk, Pnp, Lamp2,
Lcat, Lcn2, Ldha, Lhpp, Litaf, Lman1, LOC100125365, LOC120101643, LOC685548, Lsr, Macrod1, Mal2, Maob, Map2k5, Me1, Mgat4b, Mif, Mpnd, Mpst, Mrfap1, Mrps5, Msmo1, Mst1, Mtarc2, Mvd,
Mvk, Myd88, Myh9, Nap1l4, Napa, Ndufa3, Ndufb10, Nedd4, Nme3, Nos2, Nrep, Nsdhl, Oaf, Ola1, Orm1, Os9, Osbpl9, Osgin1, Ostf1, Otc, P4hb, Pah, Papss2, Paxx, Pccb,
Pdia3, Pdia4, Pecr, Pemt, Pgap6, Pgk1, Pgrmc1, Pgrmc2, Pigr, Pip5k1c, Pitpnb, Plg, Plpp3, Pmpca, Pmvk, Pon1, Popdc2, Ppif, Ppp2r1b, Prdx2, Prkd3, Prodh2, Prph, Psmd2, Psmg1,
Pttg1ip, Rab38, Rai14, Rbm8a, Rcbtb2, Reep6, Retsat, RGD1565157, Rrp7a, RT1-Da, Sc5d, Sdf2l1, Sdhb, Selenop, Septin9, Serp1, Serpina3c, Serpina3m, Sert1, Shmt2, Sigmar1, Slc10a1, Slc22a18, Slc22a7, Slc25a10,
Slc25a30, Slc26a8, Slc27a2, Slc2a2, Slc37a4, Slc6a13, Slco1a1, Slco2b1, Slpi, Smpd1, Sod2, Sparc, Spcs3, Spon2, Srd5a1, Stac3, Stard10, SULT1C1, Sult2a1, Dst, Sumo3, Swi5, Tent2, Tle5, Tln2,
Tmed10, Tmed2, Tmed7, Tmed9, Tmpo, Tollip, Tsc22d1, Tst, Ttn, Ube2f, Ugp2, Ugt2b15, Urah, Urod, Uso1, Vkorc1, Vps25, Vps51, Vtn, Wsb2, Xpo7, Zfp36l1
